CRCGN011_HEPG2_24H:F16
Homo sapiens, Harmonizome dataset Carcinogenome Chemical Perturbation Carcinogenicity Signatures

xylene mixture (60% m-xylene, 9% o-xylene, 14% p-xylene, 17% ethylbenzene) 4.85 um perturbation at 24 h in HEPG2 (Carcinogenome)

Set type: small molecule perturbation
Association: gene-small molecule perturbation associations by differential expression of gene following small molecule perturbation
Measurement: gene expression by L1000 assay

Increased expression (36):
PEX11A, NUDT9, CYCS, PLS1, MNAT1, NR3C1, P4HTM, PRKCH, MLLT11, EPN2, E2F2, C2CD2, SSBP2, GPER1, CEBPZ, JADE2, ITFG1, SOCS2, TRIM13, NMU, MAGEA6, KRT4, RFTN1, CEMIP2, TMPRSS3,
IKZF1, EVL, COQ9, CHST7, TGFB3, GIN1, HLA-DRA, UBQLN2, SGCE, RAB5IF, PSMD2

Decreased expression (24):
- CASP7 (caspase 7)
- KDM3A (lysine demethylase 3A)
- UGDH (UDP-glucose 6-dehydrogenase)
- CDC20 (cell division cycle 20)
- MAP7 (microtubule associated protein 7)
- MACF1 (microtubule actin crosslinking factor 1)
- NRIP1 (nuclear receptor interacting protein 1)
- GDF15 (growth differentiation factor 15)
- TLE1 (TLE family member 1, transcriptional corepressor)
- CCNB2 (cyclin B2)
- ITGAV (integrin subunit alpha V)
- SUPV3L1 (Suv3 like RNA helicase)
- IFNGR1 (interferon gamma receptor 1)
- OTUB2 (OTU deubiquitinase, ubiquitin aldehyde binding 2)
- NADSYN1 (NAD synthetase 1)
- MORC3 (MORC family CW-type zinc finger 3)
- LSM5 (LSM5 homolog, U6 small nuclear RNA and mRNA degradation associated)
- ADAM28 (ADAM metallopeptidase domain 28)
- SPINK1 (serine peptidase inhibitor Kazal type 1)
- MAGED2 (MAGE family member D2)
- LEFTY1 (left-right determination factor 1)
- SOWAHC (sosondowah ankyrin repeat domain family member C)
- IFIT3 (interferon induced protein with tetratricopeptide repeats 3)
- DDX3Y (DEAD-box helicase 3 Y-linked)
